Set: COL7A1
Species: Homo sapiens
Database: Harmonizome dataset LINCS L1000 CMAP CRISPR Knockout Consensus Signatures
Description: collagen, type VII, alpha 1. This gene encodes the alpha chain of type VII collagen. The type VII collagen fibril, composed of three identical alpha collagen chains, is restricted to the basement zone beneath stratified squamous epithelia. It functions as an anchoring fibril between the external epithelia and the underlying stroma. Mutations in this gene are associated with all forms of dystrophic epidermolysis bullosa. In the absence of mutations, however, an acquired form of this disease can result from an autoimmune response made to type VII collagen. [provided by RefSeq, Jul 2008] (NCBI Entrez Gene Database, 1294)
Link: https://ncbi.nlm.nih.gov/gene/1294
Set type: gene perturbation
Association: gene-gene associations by differential expression of gene A following perturbation of gene B
Measurement: gene expression by L1000 assay

Increased expression (250):
LSM5, CDCA4, TNNT1, TNNC1, MX1, PTGS2, MEF2C, MBOAT7, CRABP2, POSTN, ISG15, PAN2, AREG, CPE, SPARCL1, METRN, RGCC, TTN, MGP, ENPP2, PLVAP, GALNT6, CASP2, CMAHP, IFIT1,
CFD, MYL1, TAGLN, CALCRL, CARMIL1, EEF1A2, RTN2, ELK3, WDR7, SST, TBC1D9, CDC20, MYL11, RAB11FIP1, F2RL1, MYO1B, BST2, TNNC2, OLFM1, IFI44, MYL2, MECOM, CD93, ACTA2, TGFBR2,
LAMP3, COL15A1, MX2, SNAP25, VWF, NR4A2, FABP4, ACTA1, CLIC5, APOLD1, THBD, CD1B, PELI1, KLHL41, ACKR1, NOTCH3, TNNI1, IFNGR1, ESR1, TNNI2, THBS2, MFAP5, REEP1, POLR2I, NIT1,
CXCL14, GAS6, STMN2, TPM4, CHN1, GPA33, MUC4, COXFA4L2, TSPAN7, TPM3, OLFML2A, TSPAN1, TGFB1, PRSS8, RYR1, KIAA0040, CA2, INSR, UCP2, ADGRF5, PLAU, MYBPC1, CD55, CRK, KLF6,
BTG2, SEPTIN10, CKM, ARHGEF3, MMP2, DCAF10, BCAR3, DOCK9, MED6, PTPRE, MYH2, RAPGEF5, CYP4B1, YWHAE, FBXW7, SPRED2, MZT2A, ACTN2, EFNA1, MTUS1, SLCO2A1, IRS1, LAMB3, CD74, EIF4EBP1,
CISH, IGFBP2, TPM2, JPT1, COQ8A, IFI6, THBS4, COX17, SOWAHC, HSPE1, CD99, THEMIS2, CD40, NEFM, FGD6, SLC20A1, ETS2, FLT1, SLN, AURKB, ELN, CCN2, CD1C, FAS, MMP10,
CNN2, ZBED2, NLGN4X, PCDH17, MXRA5, MYO1D, CYP2B6, PDLIM3, ACTC1, CSF1R, IER5, PTPRB, ANO1, MAB21L2, TFF1, ANGPT2, MRPL18, ABHD3, CSRP3, TPBG, TCP1, CD1E, ZNF430, OLA1, CYP27B1,
IFITM1, SFRP4, OAS1, RBM47, PLA2G2A, ZMAT3, ZNF467, COL14A1, CRIP1, INHBB, ZNF665, OAS2, MB, MPZL2, GLT8D2, ANOS1, CHMP1B, RFC2, PDE2A, RSL1D1, MYOT, LGALS4, NPEPL1, EVI2A, CCNA2,
CTSZ, ENO3, HACD3, IFRD2, CACYBP, RBFOX1, NPTX2, HBEGF, STAP2, SCAF11, SLIT2, FSCN1, FXYD5, OSBPL3, EZR, ZNF706, IL1R2, OLFML3, RAP1GAP2, NFKBIA, SLC39A6, PLN, PYCARD, F13A1, SDC2,
SELENOP, TSPAN13, PTPN2, ERBB3, C1QTNF3, PRPS2, EMCN, MDFIC, HOXC6, TPPP3, SNX13, FBN1, TMEM204, HOXB6, HLA-DRA, PIGP, GCNT3, NXN, SCGB1A1, FKBP5, NMD3, SEMA3F, CDH5, DCPH1, CH25H

Decreased expression (249):
LTF, CRISP3, VCAM1, LCN2, ARG1, S100P, BASP1, DNAJA3, WASHC4, S100A7, S100A8, PITX3, SERPINA1, SNCA, PRKCA, SSBP2, S100A12, FCN1, PDZK1IP1, SOX9, GZMA, S100A9, KLRK1, TMEM158, ID4,
UCHL1, SERPINE2, AKT3, GNG11, CST7, ABCC4, CHI3L1, TUBB2A, COCH, SERPINB2, FGFR3, AKR7A2, TLE4, HBD, ALDH8A1, GATM, MS4A3, CHI3L2, IRS2, PRF1, TJP2, GNAS, TYRP1, MMP1, MAP7,
AGT, PLOD2, VNN1, NAMPT, LCK, PI3, HMGCS1, ALDH3A2, XPO7, GABRP, ALDH4A1, IL2RB, PLBD1, IGFBP1, TOX3, BBOX1, OLFM4, CNN3, GZMB, ACP3, TARP, CROCCP2, CEACAM8, ELOVL5, PRKAR2B,
DEFA4, FAIM, PAH, IDO1, GLDC, SALL1, EIF5A, SPAG16, PCOLCE2, VLDLR, SCN3A, BPI, HGD, CCL5, POLR2D, FGFR1, CD69, CYP4F3, SLC27A2, KRT6A, ALDH2, LGR5, NADK, CHPT1, MAN1C1,
LIPC, KRT16, FGB, ACSM3, CLU, CALML5, SIDT2, CXCL13, KRT15, LEF1, IGFBP5, LRIG1, SERPINA3, GALNT7, MMP7, STK26, CLCN3, BPGM, KRAS, BTF3P11, CRAT, PPM1H, GSAP, GAL, TALDO1,
CDH2, CPS1, SPOCK1, KDM5A, CYB5A, SLC16A4, AKR7A3, PRG2, MAOB, KRT14, GCH1, PMEL, TRIB2, IGLL1, CD247, GLYAT, HP, FASN, MGAM, AHSG, ADM, C1R, CCNA1, FMO1, APOA2,
GMPR, TFPI2, P3H2, SRGN, GZMH, MEIS2, PRAME, SLC39A14, PRUNE2, NPY, GZMK, HILPDA, LAMC1, GPR18, GCLC, CLC, LGR4, BCL2A1, MNDA, HAL, TKTL1, CD38, TRIM37, SCGB2A2, ABLIM1,
PNMA2, CD81, CD59, SCD, SRC, GALNT1, MMP8, AQP3, PTPRD, TM4SF4, NKG7, PGGHG, C1S, PRKACB, MANSC1, LRIF1, GPR65, LAPTM4B, ZAP70, DCT, ZBTB20, AMACR, ALAS2, GBP1, CLDN10,
IL18RAP, ITK, DEPP1, NCOA4, MAMLD1, BAMBI, G6PC1, NPR3, FGG, GPM6B, SCGB1D2, NLGN1, SLPI, ARHGAP6, RNASE3, PDGFRA, MYBL1, ADGRG6, OPTN, KMO, C1orf115, KAZN, OAT, SLC47A1, MSRB1,
NAV2, PTCH1, FERMT2, NIBAN1, ATP2C1, QPCT, AOC1, ITIH3, CXCL11, PPBP, G0S2, PIK3CB, CPM, PTGER4, APOC2, PARP8, FAM8A1, KANK2, KYNU, SLC17A3, F3, KAT2B, TOX, RAB3B
